Screen: Increased resistance to drug in MV4-11, AZD5576 (CDK9i) 150 nM
Species: Homo sapiens
Database: BioGRID ORCS
Description: KO of the hit gene results in increased proliferation in the presence of the CDK9 inhibitor AZ5576
Cells: MV4-11 (Acute Myeloid Leukemia Cell Line)
Setup: Drug Exposure, 21 Days, AZD5576 (CDK9i) 150 nM
Phenotype: response to chemicals
Library: Brunello (human) (CRISPRn, knockout, Cas9)
Format: Pool, positive selection
Genes scored: 19975
Analysis: MaGeCK
Hit criterion: Score.2 (p-Value) < 0.1 AND Score.4 (sgRNA number) > 3.0
Study: Vervoort SJ (2021), PMID 34004147

Hits (90):
- MBTPS1 (membrane bound transcription factor peptidase, site 1): MAGeCK pos score 9.62e-09
- METAP2 (methionyl aminopeptidase 2): MAGeCK pos score 3.15e-08
- IPPK (inositol-pentakisphosphate 2-kinase): MAGeCK pos score 4.62e-08
- NME6 (NME/NM23 nucleoside diphosphate kinase 6): MAGeCK pos score 1.42e-07
- HMGB1 (high mobility group box 1): MAGeCK pos score 1.92e-07
- MTO1 (mitochondrial tRNA translation optimization 1): MAGeCK pos score 3.79e-07
- MTHFD1 (methylenetetrahydrofolate dehydrogenase, cyclohydrolase and formyltetrahydrofolate synthetase 1): MAGeCK pos score 3.79e-07
- CTPS1 (CTP synthase 1): MAGeCK pos score 7.23e-07
- MRPL34 (mitochondrial ribosomal protein L34): MAGeCK pos score 2.27e-06
- INTS6 (integrator complex subunit 6): MAGeCK pos score 2.43e-06
- ATIC (5-aminoimidazole-4-carboxamide ribonucleotide formyltransferase/IMP cyclohydrolase): MAGeCK pos score 2.75e-06
- UQCC1 (ubiquinol-cytochrome c reductase complex assembly factor 1): MAGeCK pos score 5.71e-06
- OTUD5 (OTU deubiquitinase 5): MAGeCK pos score 8e-06
- XPR1 (xenotropic and polytropic retrovirus receptor 1): MAGeCK pos score 9.14e-06
- WARS2 (tryptophanyl tRNA synthetase 2, mitochondrial): MAGeCK pos score 1.4e-05
- IMPDH2 (inosine monophosphate dehydrogenase 2): MAGeCK pos score 1.4e-05
- PRELID3B (PRELI domain containing 3B): MAGeCK pos score 1.45e-05
- PTDSS1 (phosphatidylserine synthase 1): MAGeCK pos score 1.64e-05
- HTRA2 (HtrA serine peptidase 2): MAGeCK pos score 2.05e-05
- DHODH (dihydroorotate dehydrogenase (quinone)): MAGeCK pos score 2.72e-05
- PSPC1 (paraspeckle component 1): MAGeCK pos score 2.74e-05
- YBEY (ybeY metalloendoribonuclease): MAGeCK pos score 3.08e-05
- SLC7A5 (solute carrier family 7 member 5): MAGeCK pos score 3.18e-05
- FKBPL (FKBP prolyl isomerase like): MAGeCK pos score 4.47e-05
- FOXRED1 (FAD dependent oxidoreductase domain containing 1): MAGeCK pos score 5.24e-05
- SETDB1 (SET domain bifurcated histone lysine methyltransferase 1): MAGeCK pos score 5.5e-05
- TSC22D2 (TSC22 domain family member 2): MAGeCK pos score 7.41e-05
- CTDSPL2 (CTD small phosphatase like 2): MAGeCK pos score 8.15e-05
- MAB21L1 (mab-21 like 1): MAGeCK pos score 9.95e-05
- RNASEH2A (ribonuclease H2 subunit A): MAGeCK pos score 0.000102
- CSDE1 (cold shock domain containing E1): MAGeCK pos score 0.000149
- PDXK (pyridoxal kinase): MAGeCK pos score 0.000154
- CAD (carbamoyl-phosphate synthetase 2, aspartate transcarbamylase, and dihydroorotase): MAGeCK pos score 0.000158
- IRF8 (interferon regulatory factor 8): MAGeCK pos score 0.000158
- UCK2 (uridine-cytidine kinase 2): MAGeCK pos score 0.000185
- ATP8A2 (ATPase phospholipid transporting 8A2): MAGeCK pos score 0.000207
- SUGT1 (SGT1 assembly cochaperone of MIS12 kinetochore complex): MAGeCK pos score 0.000211
- CXCR4 (C-X-C motif chemokine receptor 4): MAGeCK pos score 0.000221
- MLST8 (MTOR associated protein MLST8): MAGeCK pos score 0.000254
- TIMM17A (translocase of inner mitochondrial membrane 17A): MAGeCK pos score 0.00026
- TMEM203 (transmembrane protein 203): MAGeCK pos score 0.000266
- SUV39H1 (SUV39H1 histone lysine methyltransferase): MAGeCK pos score 0.000283
- FZR1 (fizzy and cell division cycle 20 related 1): MAGeCK pos score 0.0003
- MTFMT (mitochondrial methionyl-tRNA formyltransferase): MAGeCK pos score 0.000302
- ALAD (aminolevulinate dehydratase): MAGeCK pos score 0.000312
- ARID1A (AT-rich interaction domain 1A): MAGeCK pos score 0.000312
- METTL5 (methyltransferase 5, N6-adenosine): MAGeCK pos score 0.000348
- CKB (creatine kinase B): MAGeCK pos score 0.000444
- CCDC22 (CCC complex scaffolding subunit CCDC22): MAGeCK pos score 0.000456
- DEFB105B (defensin beta 105B): MAGeCK pos score 0.000475
- WASF3 (WASP family member 3): MAGeCK pos score 0.00053
- RPS6KB1 (ribosomal protein S6 kinase B1): MAGeCK pos score 0.000556
- ZNF140 (zinc finger protein 140): MAGeCK pos score 0.000572
- THAP1 (THAP domain containing 1): MAGeCK pos score 0.000579
- MTIF3 (mitochondrial translational initiation factor 3): MAGeCK pos score 0.000612
- CPNE3 (copine 3): MAGeCK pos score 0.000614
- FASTKD4 (FASTK mitochondrial RNA regulator 4): MAGeCK pos score 0.00063
- METTL17 (methyltransferase like 17): MAGeCK pos score 0.000661
- ELP6 (elongator acetyltransferase complex subunit 6): MAGeCK pos score 0.000706
- CLK3 (CDC like kinase 3): MAGeCK pos score 0.000738
- MGAT1 (alpha-1,3-mannosyl-glycoprotein 2-beta-N-acetylglucosaminyltransferase): MAGeCK pos score 0.000744
- SHCBP1 (SHC binding and spindle associated 1): MAGeCK pos score 0.00077
- TATDN2 (TatD DNase domain containing 2): MAGeCK pos score 0.000897
- OTOP2 (otopetrin 2): MAGeCK pos score 0.00102
- COA4 (cytochrome c oxidase assembly factor 4 homolog): MAGeCK pos score 0.00102
- SHMT2 (serine hydroxymethyltransferase 2): MAGeCK pos score 0.00104
- KMT2D (lysine methyltransferase 2D): MAGeCK pos score 0.00107
- CHFR (checkpoint with forkhead and ring finger domains): MAGeCK pos score 0.00115
- TACSTD2 (tumor associated calcium signal transducer 2): MAGeCK pos score 0.00116
- AFF1 (ALF transcription elongation factor 1): MAGeCK pos score 0.00116
- WT1 (WT1 transcription factor): MAGeCK pos score 0.00117
- EPHX2 (epoxide hydrolase 2): MAGeCK pos score 0.00118
- LMTK1 (lemur tail kinase 1): MAGeCK pos score 0.00125
- GLS2 (glutaminase 2): MAGeCK pos score 0.00127
- PAGE2 (PAGE family member 2): MAGeCK pos score 0.00128
- URAD (ureidoimidazoline (2-oxo-4-hydroxy-4-carboxy-5-) decarboxylase): MAGeCK pos score 0.0013
- SPAG7 (sperm associated antigen 7): MAGeCK pos score 0.00139
- ADRM1 (ADRM1 26S proteasome ubiquitin receptor): MAGeCK pos score 0.00142
- PDS5A (PDS5 cohesin associated factor A): MAGeCK pos score 0.00144
- PARP1 (poly(ADP-ribose) polymerase 1): MAGeCK pos score 0.00156
- NCOA6 (nuclear receptor coactivator 6): MAGeCK pos score 0.0016
- ZNF177 (zinc finger protein 177): MAGeCK pos score 0.0017
- DRAXIN (dorsal inhibitory axon guidance protein): MAGeCK pos score 0.00175
- LUC7L2 (LUC7 like 2, pre-mRNA splicing factor): MAGeCK pos score 0.00178
- CCDC93 (CCC complex scaffolding subunit CCDC93): MAGeCK pos score 0.00181
- GATA2 (GATA binding protein 2): MAGeCK pos score 0.00184
- FOXA2 (forkhead box A2): MAGeCK pos score 0.00185
- HOMEZ (homeobox and leucine zipper encoding): MAGeCK pos score 0.00189
- FBXO11 (F-box protein 11): MAGeCK pos score 0.00192
- NDUFS4 (NADH:ubiquinone oxidoreductase subunit S4): MAGeCK pos score 0.00206
